Organism: Homo sapiens
Source: Harmonizome dataset CM4AI KOLF21J CRISPRi Gene Perturbation Atlas
Set type: gene perturbation
Association: gene-gene perturbation associations by differential expression of gene A following perturbation of gene B
Measurement: gene expression by RNA-seq

Increased expression (318):
HSPB6, LTC4S, HTRA3, ADAMTS18, CFHR4, B3GNT9, CRYGA, NSG2, SLC5A8, PLN, TMEM221, C9orf43, STAC2, PCDHB10, CLIC5, GPD1, SVEP1, ANKRD30A, GDA, PCDHA6, LRRC3, TRPV2, SYCP3, CCDC177, C17orf113,
ASB14, CYTIP, XKRX, OR4M2, AHSG, CLDN2, POPDC2, NLRP1, ASCL3, CFAP54, NLRP11, SERPINE3, PGBDF, MAP1LC3C, IL5RA, UMOD, C8orf48, PROB1, IRF4, POU5F2, C10orf67, CXCL16, AGBL4, HCN2, CLCNKA,
CIB3, DISP2, S1PR1, TMPRSS12, AXDND1, TRIM63, PDYN, GREM1, TAS2R13, NELL1, ERVFRD-1, FOSL2, CCR6, RTN4RL1, CCL5, NKX3-1, LILRB3, HEPHL1, AKR1C2, SPINK13, HRH4, SELPLG, ALB, UBA7, EGFLAM,
NOTO, PLIN1, HCST, CHRND, SLC35G5, SLC5A11, RFPL3, C11orf86, SLC37A2, ATOH1, LYVE1, NDST4, FAM81B, SLC22A10, CNDP1, DNAH2, KCNJ9, WEE2, NWD1, CACNA1F, LOC105378220, CDRT15, LOX, CSNK2A3, OVCH1,
TMC3, MRC1, PTGS2, SERPINA10, AKNAD1, TEKT1, PRDM9, CRACDL, SPATA9, MAJIN, MAP6, ITGB6, ITGB7, CRYBA1, TEKT5, BCO1, CFAP65, CLDN16, CLEC4F, MAMLD1, KY, H3-5, PCDHGA7, PCDHGA2, URAD,
HCLS1, MUCL3, CD200R1, TPPP2, PCSK1, MAP1A, PLA2G5, TTC22, ADRA2A, SLC36A2, OR52N2, NLRP14, CHST5, HLA-DMB, IL26, ESPNL, AGER, GDPD3, PEAK3, HIGD2B, PLCD4, LYPD5, MOS, GCGR, H3C13,
PCDHGB4, TLR1, CALML6, RBM44, FAM131C, UGT2A1, ZP2, HS3ST6, PMP2, KL, HP, KLRF1, LEF1, TFEC, CHAD, RHAG, APOL1, KCNJ10, CYP2C19, NPAS4, ZNF534, OR2AP1, C5AR2, LEKR1, HTR3C,
WNT16, AQP4, CXCR2, S100Z, HSPA1L, CYP2A6, CDHR1, RTBDN, CXCL13, SCEL, THTPA, LYG2, PIK3IP1, TSNAXIP1, DNAJB13, HSPA6, BDKRB2, SMKR1, ASB9, SLC14A1, LCT, CALHM3, PHETA2, ARRB1, PNMA6A,
APC2, CD37, CCDC183, MME, C10orf90, DYNC1I2, CLIC1, SEC61B, POM121L2, SERGEF, CMTM6, SMG6, MEST, TMEM64, FBXO45, MAP2K5-DT, PARP10, KASH5, WDR5B, TXNL1, DTL, ZMAT3, ANAPC16, OR4D1, SLC10A4,
ZNF85, HPS1, MRPL32, ZNF665, UTP20, MANBAL, HYKK, GPNMB, STX1B, IER2, CLPTM1L, SPOCK3, AMZ1, TCEA2, DDB1, TMSB10, TPT1, FASN, NOXRED1, CMTM1, TFDP1, SRM, MYO3A, MED11, EXOSC4,
HSP90AB1, VPS35L, GLMP, PRRT1, STBD1, RHCE, DRC10, UFSP1, MTNR1A, LRRIQ1, MYCBPAP, CLSTN2, TRAPPC2, PPP1R12B, FNTB, XKR5, PDIA6, RPL27A, ATP6V1E2, STAG2, GRIK2, SLC19A1, LSAMP, MOCOS, FAM114A2,
KTI12, EEF1G, MARVELD1, AFG1L, MMADHC, FHL3, UBE2E3, IER3IP1, MRPS25, STK38, KIRREL1, CEP131, HERPUD1, SIAE, PLAAT5, FBXW9, COL1A1, STX3, ZBBX, TEAD4, DNAJC30, VAT1, ATP6V1E1, TET1, THAP10,
IQANK1, RPL22, RPL19, CDC16, SLC66A2, MPRIP, IRAK1, MCMBP, PIGP, ZNF2, C1orf74, SKP2, LIPA, CCNH, TIGD1, KCNC1, DAZL, NGRN

Decreased expression (162):
ITPKC, PINLYP, EEF2K, HNRNPM, RLN2, SLC71A1, CDKN2D, EFCAB5, DNAAF3, PIK3CD, OBSCN, GMPR2, TMEM229B, PCDHGA1, PCDHA7, SPDYE16, PEBP4, MFSD6L, AKAP14, ZNF182, DGAT2, COL16A1, FAM133A, ACAN, DUSP9,
CCDC68, PCDH9, ANKRD37, RIPOR1, RASSF5, MEOX2, GALNTL6, C2CD4D, ABCC3, MSR1, ZEB1, ANKDD1B, RAB27B, ZNF256, CDC42EP1, DOC2A, WDR11, HIF1A, DACT1, PCDH10, ANAPC7, PPP3CA, PGPEP1, SUSD4, P4HA2,
APAF1, ENY2, REEP6, C8orf82, GRID2, PYGO1, DNMT3B, HMGCR, SAXO6, CUL3, LNPEP, IMMP2L, MAPK8, RRP7A, DKK3, SRC, MRPL40, SHLD3, ZNF628, NPIPB12, SMN1, EML6, MTHFD2L, RCBTB1, TBC1D24,
SLC5A10, MYH11, HRH3, RORA, LIPI, ELOVL2, VCL, SETD3, TMEM101, SNTB1, DMWD, TRIM35, IQSEC2, AKAP19, SNX18, CELF2, AIF1L, ZNF451, CABIN1, AK6, PRKCE, SYDE2, KRAS, ANO6, PLXNB2,
CCDC142, TUSC3, GNA11, TGIF2, ILF3, OIP5, GNA13, GXYLT1, ALDH7A1, TRMO, STK33, POLRMT, ACSM6, FIP1L1, PRKDC, TMEM130, ELOVL7, NUTM1, ASIC1, PGAM5, TYRO3, GRM8, MIF4GD, SLC27A6, ESPN,
PLBD2, ELOF1, SEMA5B, CALCOCO1, PARP8, CDK2AP2, HERC1, CWF19L2, OPCML, EIF2D, MFN2, MEGF10, DDX31, TDRP, SLC25A36, SYAP1, PIK3R5, COL4A4, USP40, IGSF3, MRPL58, MRPS9, PKIA, ATF6, PARP2,
STRA6, TMED4, HACD2, ARCN1, MIS18BP1, PIK3R1, RAE1, CAV2, CNOT1, RAB30, UBE2Q2, PRMT6

Gene list: PUF60
poly-U binding splicing factor 60KDa. This gene encodes a nucleic acid-binding protein that plays a role in a variety of nuclear processes, including pre-mRNA splicing and transcriptional regulation. The encoded protein forms a complex with the far upstream DNA element (FUSE) and FUSE-binding protein at the myelocytomatosis oncogene (MYC) promoter. This complex represses MYC transcription through the core-TFIIH basal transcription factor. Alternatively spliced transcript variants encoding multiple isoforms have been observed for this gene. [provided by RefSeq, Aug 2012] (NCBI Entrez Gene Database, 22827)
